Gene list: CRCGN015_MCF10A.TP53.M_24H:A06
Species: Homo sapiens
Database: Harmonizome dataset Carcinogenome Chemical Perturbation Carcinogenicity Signatures
Description: DMSO perturbation at 24 h in MCF10A.TP53.M (Carcinogenome)
Set type: small molecule perturbation
Association: gene-small molecule perturbation associations by differential expression of gene following small molecule perturbation
Measurement: gene expression by L1000 assay

Increased expression (21):
- COMP (cartilage oligomeric matrix protein)
- MAMLD1 (mastermind like domain containing 1)
- CHMP6 (charged multivesicular body protein 6)
- ADRB2 (adrenoceptor beta 2)
- EAPP (E2F associated phosphoprotein)
- NR3C1 (nuclear receptor subfamily 3 group C member 1)
- RAI14 (retinoic acid induced 14)
- FCHO1 (FCH and mu domain containing endocytic adaptor 1)
- CASP2 (caspase 2)
- CERK (ceramide kinase)
- GARRE1 (granule associated Rac and RHOG effector 1)
- GADD45A (growth arrest and DNA damage inducible alpha)
- ELAC2 (elaC ribonuclease Z 2)
- HBA1 (hemoglobin subunit alpha 1)
- RPN1 (ribophorin I)
- CCNF (cyclin F)
- YTHDF1 (YTH N6-methyladenosine RNA binding protein F1)
- MTA2 (metastasis associated 1 family member 2)
- TIMM17B (translocase of inner mitochondrial membrane 17B)
- RCL1 (RNA terminal phosphate cyclase like 1)
- CCNA1 (cyclin A1)

Decreased expression (18):
- PCNA (proliferating cell nuclear antigen)
- OXA1L (OXA1L mitochondrial inner membrane insertase)
- NGRN (neugrin, neurite outgrowth associated)
- BASP1 (brain abundant membrane attached signal protein 1)
- PIK3R4 (phosphoinositide-3-kinase regulatory subunit 4)
- COTL1 (coactosin like F-actin binding protein 1)
- PSRC1 (proline and serine rich coiled-coil 1)
- CDK4 (cyclin dependent kinase 4)
- FPGS (folylpolyglutamate synthase)
- MRPS2 (mitochondrial ribosomal protein S2)
- ZBBX (zinc finger B-box domain containing)
- CIAPIN1 (cytokine induced apoptosis inhibitor 1)
- CCDC81 (coiled-coil domain containing 81)
- CDH15 (cadherin 15)
- TMEM230 (transmembrane protein 230)
- CNPY3 (canopy FGF signaling regulator 3)
- AGBL2 (AGBL carboxypeptidase 2)
- TKT (transketolase)
